Gene list: AA-29-ZN08_0.1uM
Species: Homo sapiens
Database: Harmonizome dataset NIBR DRUG-seq U2OS MoA Box Gene Expression Profiles
Description: Dose=0.1uM, 1-[2-(2-Ethyltetrazol-5-yl)ethyl]-3-[5-(3-fluoro-4-methylsulfonylphenyl)-4-methyl-1,3-thiazol-2-yl]urea, Phosphatidylinositol 3-Kinase gamma (PI3Kgamma) Inhibitors targeting PIK3CG (Novartis, 57466811)
Link: https://pubchem.ncbi.nlm.nih.gov/compound/57466811
Set type: drug perturbation
Association: gene-drug perturbation associations by differential expression of gene following drug perturbation
Measurement: gene expression by RNA-seq

Increased expression (1):
- RPS29 (ribosomal protein S29)

Decreased expression (5):
- RPL11 (ribosomal protein L11)
- MYL6 (myosin light chain 6)
- LRRC37B (leucine rich repeat containing 37B)
- RXYLT1 (ribitol xylosyltransferase 1)
- NFKBIA (NFKB inhibitor alpha)
